Screen: Cell-essential genes in EFO-21
Species: Homo sapiens
Database: BioGRID ORCS
Description: Genes with a Scaled Bayesian Factor (BF) greater than 0 were identified as fitness genes (hits) for this cell line in this CRISPR screen. The modified BAGEL analysis computed gene-level BFs by the sgRNAs by averaging them instead of summing them. A 5% FDR threshold was used.
Cells: EFO-21 (Ovary Adenocarcinoma Cell Line)
Setup: Timecourse, 14 Days
Phenotype: cell proliferation
Library: Human CRISPR Library v.1.1 (CRISPRn, knockout, Cas9)
Format: Pool, negative selection
Genes scored: 17995
Analysis: BAGEL
Hit criterion: Score.1 (Bayes Factor) > 0.0
Study: Behan FM (2019), PMID 30971826

Hits (1189):
TSG101, THOC2, TBC1D3F, SNRPG, SNRPF, SNRPE, SNRPD3, SNRPA1, SMU1, SF3B5, SF3B3, SF3B6, SF3A3, RUVBL2, RPS19, RPL15, RGPD6, RBM39, RAN, PSMD12, PSMD11, PSMC4, PSMC3, PSMB3, PSMA6,
PSMA1, PRPF38A, PRPF31, POLR2B, POLR2A, PLK1, PLGLB2, PKMYT1, PHF5A, PCNA, NPIPA5, SNU13, MFAP1, LSM7, KIF11, FAM86B1, EIF4A3, COPB1, CKAP5, CDC27, BCL2L2-PABPN1, ATP6V0C, XAB2, VCP, UBL5,
PABPN1, LSM5, RRM1, SNRPD1, ERH, COPB2, ECD, SUPT16H, CTDP1, RPL8, PUF60, POLR2C, DHX8, PSMD6, PSMB1, PSMB4, PSMA3, WDR33, SAP30BP, LCE1E, YJU2, HNRNPK, RBMX, EIF1AX, CDC45,
CSE1L, RPL13, ABCE1, USP5, IGBP1, POLR2F, MAT2A, RPS28, PSMD3, EFTUD2, PHB2, SRSF3, ANKLE2, DNM2, SNW1, CRNKL1, HMGCS1, PRELID3B, KIN, RPS23, PRPF19, ATP6V0D1, POLD1, HGS, SF3B1,
RPL3, PSMA2, PTPN23, LSM4, WEE1, ACO2, GTF2B, EIF3B, CNOT3, PSMC2, RPS7, SF1, TICRR, CDT1, GSPT1, YPEL5, DHDDS, MEPCE, GPKOW, SRSF2, EIF3A, U2AF2, DONSON, CWC22, SRP54,
HNRNPU, RBM14, LSM2, COPG1, RPA1, HMGCR, INTS11, RRM2, SUPT6H, CRKL, LTO1, SUPT5H, UFD1, RPS8, PRIM1, CFLAR, PSMB2, YRDC, POLR3A, VPS28, RPS20, CDK2, SF3A1, IK, RPL27A,
ATP6V1A, NPLOC4, SNRNP200, CHEK1, CDC7, COPA, PCBP2, PSMC6, TXNL4A, TRAPPC8, SARS1, MAGOH, CDC20, CHMP2A, NAPA, U2AF1, PSMD14, SON, UBAP1, PHAX, RPS11, STX18, SART3, H3C13, DTYMK,
KPNB1, NRDE2, ZNF407, SNRPB, NEDD8, RPS9, CDC16, NUTF2, RNF31, RPS4X, USP39, ISCU, PPIL2, RBM17, RPL31, BUD31, PSMA7, UBR4, NUDT21, SPCS3, SF3A2, RPL23, RPL17, PSMB6, RPS5,
POLE, PPP1R10, CDC5L, POLR3B, PCBP1, BRF2, NCBP1, ITGAV, H2BC15, SNAPC3, PRAMEF6, HINFP, PRPF8, RRN3, PSMD1, RPL5, COPZ1, ALG11, RPL37A, PGAM4, PLRG1, RPS3, NEDD1, TOPBP1, RPS16,
AKIRIN2, RPL18A, CLTC, GTF2E2, CCT6A, CLP1, PRELID1, RPL7A, CHMP6, NARS1, RPS15, CCT3, RPL30, CAPZB, POLR3E, YAE1, PSMC1, PPP1R8, H2BC7, RBM25, PSMB7, RPS12, DHX16, CCT8, CHMP4B,
RPL36, WTAP, VPS25, FERMT2, NUS1, SDE2, RPA2, POLR2L, KAT8, KRTAP5-6, WDR70, SNRNP27, RPL21, SFPQ, DHX15, GOLGA6A, GBF1, YBX1, GOSR2, ATP6V1H, HSPE1, VPS37A, PSMA5, EIF2B2, ZNF830,
CCNE1, BANF1, RPAP1, AMY1B, SBNO1, DDX47, TIMELESS, UBE2N, TUBB, SNRPD2, LUC7L3, CHERP, ATP6V1B2, LSM3, MAD2L1, SNAPC4, RNF4, FBXO42, SLU7, POLR3F, RHOQ, H2BC9, RNF113A, INTS9, EAPP,
ANAPC4, CHD4, ESS2, AQR, RPL19, MED6, EEF1A1, ZNHIT2, SIN3A, MED11, USPL1, PSMD13, RPL6, ARF4, SMNDC1, VIRMA, CENPE, SENP6, EIF3F, PRPF4, RBX1, CELSR2, ATP6V1D, TUT1, POLR2D,
MZT1, PPP1R2, RPS15A, STX5, ALYREF, PHB1, WDR26, RPS14, CDC23, IPO11, HNRNPC, PPP1R12A, COPE, MT1E, NXF1, PSMA4, GINS1, MAP3K7, MED28, RACK1, SPC24, ARCN1, RABL2A, POLA2, WBP11,
THOC3, RPL32, RPL4, RPL11, MYC, MED4, CCT7, RAC1, CDK11A, POLR1F, USP8, CARS1, NUP214, GPN1, ANAPC2, TUBGCP3, RPL38, EEF2, CACTIN, SRSF7, CEP192, UBA1, SNRNP70, EIF2S2, TUBA1C,
CDC73, POLR3K, POMP, RPL27, ZC3H13, H2AC16, RHEB, NUP93, PLA2G10, RPA3, CSTF3, WDR43, FADD, RPS6, MTBP, SF3B2, RBBP6, USP37, ANAPC1, ETF1, MCM3AP, CIAO3, H2AC14, SPC25, POLD3,
POLR2K, H2BC4, CPSF3, NAPG, UBB, RPL13A, ATXN7L3, PAFAH1B1, DDB1, XRCC6, EIF2S1, RPS24, CHAF1B, SSX4, PABPC1, RAD21, ELL, PISD, ZNG1C, EEF1B2, CTR9, EIF3D, CCNA2, SYMPK, COPS5,
ANAPC11, U2SURP, KNL1, PCF11, INTS8, SNAPC2, TRAF2, UBA52, H2BC3, MOB4, CENPW, NOP58, TRAPPC11, RPL35, TNPO3, GAK, CDC6, GRB2, MCM10, DHFR, ANAPC10, PSMD7, NCBP2, ORC6, SART1,
TARS1, RBM22, NBAS, OGT, PAM16, PDCD7, H2AC6, MCRS1, SRP19, EIF1, TIMM23, PRPF6, POTEG, RPS13, POLR1C, TRPM7, POLR2I, DHX37, PSMD4, TCP1, THOC5, SEC16A, INTS2, SCFD1, HSPA5,
EIF5, QARS1, IKBKG, DDX10, EMC4, URI1, KANSL1, TSR2, CDC42, BRF1, ELOB, NUP98, SRP68, ATP6V1E1, PRPF18, RPS27A, ZNG1A, CCDC174, ARPC3, RPL23A, COPS8, NUP160, LCE1F, POLE2, ANAPC5,
729574, LCE2A, CDK9, RPLP0, CCNL1, ZNF492, FAM32A, MED27, SRSF1, SRCAP, VCY, RASA4, CLSPN, RPL14, NOP2, VPS18, LSM6, ACTR2, CTCF, NUP155, FAU, METTL16, ATP6V1C1, HSPA9, EIF3I,
EIF2B4, TFIP11, UTP15, MED30, DHX38, MATN1, POLR2G, PLK4, ATP6V0B, RPSA, RPL10A, VCX2, NUF2, WDR36, SNAPIN, PIK3CB, RBM8A, TOP1, CENPC, CCNK, BIRC2, ZNF207, VMP1, YTHDC1, IMP3,
NDC80, IGLON5, DNAJC8, GGTLC2, H2AC15, IPO13, NAA38, SF3B4, PPP2R1A, TIPIN, FBXO5, ALG1L1P, SPDL1, RSL1D1, WDR7, WDR82, YARS1, PRR13, PPIL4, CCAR1, HCFC1, ZNF335, KARS1, UBC, SLC9B1,
NSA2, CDC40, HSPA8, ZMAT2, ARF1, ZBTB35, CHAF1A, PPP1CA, DDX46, NUP85, PPP1CB, NACA, RNGTT, CNOT7, SLC25A41, PKN2, NUP133, NUP205, PRPF3, RPF2, POLR3H, SNUPN, SSRP1, SEC61G, BYSL,
DDX56, FCF1, LCE1A, TFG, TMEM183A, AURKB, YY1, RPL34, GRPEL1, NFS1, H2BC8, KANSL2, CPSF6, NKAP, SPCS2, CENPK, VARS1, PFDN2, UXT, SGO1, METTL14, SMC6, NUP88, HSPA13, NIP7,
RAD17, MED21, RPL7, POTEI, PZP, RPL22, TRAPPC3, PPCS, RPLP1, CA5A, NAA50, DDX23, NSF, ATP6AP2, AAMP, PIGY, SSU72, TIMM44, ACTR10, NOP56, KLHL41, DRD5, PES1, NIFK, DDX21,
HAUS6, ADAR, PARD3, RAPGEF1, SS18L2, AARS1, NAA15, GBE1, AP2S1, LCE3D, MARK2, NSL1, MED31, MTOR, TUBGCP4, SRRT, COPS2, CDK1, RPL37, YWHAE, OSBP, ATP2A2, SEH1L, RB1CC1, PSMD2,
LAMB4, TCP11X2, POLR2H, IPO7, CYFIP1, SMARCE1, COX17, EFL1, MED14, IL1RAP, KCNJ9, PKP4, H3C14, MSTO1, TXNL4B, UPF1, GMNN, ARPC4, AHCTF1, RPS29, BIRC5, RRP9, KLF5, DDX55, RACGAP1,
SCARF1, EIF1AY, EIF3E, F8A3, KRTAP5-10, DHCR24, CHMP3, DARS1, EPCAM, CSTF2, CCT5, RPL36A, MRPS10, SETD1A, RILP, ZNF501, PPP4C, RPS21, GGTLC1, MED22, NXF2B, DNM1L, PIK3CA, H2AC7, TTF1,
MDN1, GTPBP4, ZNF705D, ARHGAP11A, SMG6, THOC1, PYROXD1, RPL18, CMC1, NOL11, KCMF1, TBCC, BRIX1, ACIN1, RPS2, H2AC12, TVP23C-CDRT4, INTS3, RBM42, CDC123, RANGAP1, MED9, ZNF593, ILK, TRAPPC2,
NDUFC2-KCTD14, PWP2, THUMPD1, ORC1, CPSF2, SNX14, CENPN, SEC13, EMC3, PSMD8, BRI3, SIK2, MAGED4, ARPC1A, TRIM64B, NUP62, PHF20, H2BC13, UTP20, BTF3L4, CDCA3, DMAP1, RFPL4AL1, RCL1, NCKAP5L,
TRAPPC13, IL9R, PNISR, HOXD13, NUDT10, ZNF431, ACTR3C, TPR, RIMBP3B, HMGA1, UGT1A7, RAD52, USP10, BUD23, EDF1, PLAC9, BPTF, H2BC11, ROMO1, UBQLN4, BUB1, DDX11, ZCCHC9, PTPN11, UBE2NL,
MCIDAS, CCDC107, ATG9A, HRK, MAGEA2, ARL2, PEAR1, SACK1D, ATP6V1F, RBM33, HOXA9, ATP6V1G1, ADCK2, CCT2, ELOC, RAB1B, TBCD, TCEAL3, LCE2D, YTHDC2, POP1, FARSB, CDC26, SCYL1, TMEM230,
TUBGCP2, RANBP9, WARS1, FAAP20, LCE5A, FDX2, CENPF, BRD4, SINHCAF, COXFA4, VCF2, NME8, WDR5, UPF2, RPS18, MRTO4, SLBP, LAS1L, QTRT1, OPA1, RPL7L1, PRPF38B, BLOC1S2, NAMPT, DSEL,
TMEM184C, PMPCB, TAF12, RIF1, NFYC, RNF11, RRS1, EMC7, PPP1R11, GINS4, FDXACB1, CFAP300, MIXL1, RPAP2, MED17, THOC7, ALG2, RNPS1, NISCH, NPAT, CDC37L1, SUGT1, PWP1, GLE1, TRMT112,
RSL24D1, HMHB1, H2BC6, KANSL3, TAF1, CYP27B1, SMG5, KCTD9, KIFBP, WDR75, RPL24, CHMP5, KAT6A, TUBA1B, PRPF40A, SLC25A38, PRDX4, DEXI, TCEAL9, SSX5, RFPL4A, AP2M1, MTAP, OARD1, SAP18,
SLC25A5, XRN2, NDUFB3, ATP5PO, CENPM, HNRNPH1, EHMT2, SSX3, H2AB3, CLEC18B, DENND10, NOL10, CATSPERT, CNTN6, SOX30, RHOBTB3, WWTR1, EWSR1, IRS2, NLRP13, ATP5MG, MPHOSPH10, LSM11, SRP9, ICE1,
TUBG2, RGL4, UBA6, COX20, PPP1R15B, MAEA, EGR2, BCLAF1, HNRNPA1L2, TM2D1, PSMC5, ISLR2, INTS1, ACAT1, INTS12, DDX54, NT5DC1, KRTAP10-9, NAA25, FCGR1BP, ATP6V1G3, RPL12, PDSS1, CAMSAP2, RGPD2,
ATP6AP1, CAB39, KRTAP5-3, LARS1, RPLP2, USP18, EPRS1, RAB41, ATP1A1, NOMO2, RAD51, RTF2, AVPR1A, ABCD1, MTMR4, CLMN, USP1, DSCR4, DDX41, ZNF148, SLC39A10, SANBR, CCDC144A, TRIM37, GTF3C4,
KRTAP5-1, LHFPL4, H2AJ, HMGB3, TMEM273, MBD3L3, PTPA, RALBP1, IRX2, UBE2C, MECOM, GTF2A1, CADM4, LCE2C, GAREM1, IFIT5, CKS2, TAF13, FARSA, GFPT1, NVL, CENPL, STAMBP, DYNC1H1, TRIM61,
NFATC2IP, CFAP298, UTP6, ZMYM2, CTAGE9, HLA-B, TBC1D1, CBLN4, IREB2, MLST8, AGTR1, YWHAZ, IDH3A, SUGP1, SIX1, KRTAP4-8, RIPK4, TAF10, IL1RAPL2, TBP, DLK1, ITGB7, WBP1, PNN, ATR,
AADAT, HAPLN2, FSTL5, RPL28, CAPRIN1, CRYGD, PSG5, ACSM1, KDM2A, IL31RA, H2AX, NECTIN4, UQCR10, CEACAM6, HSBP1, POLR3C, THAP5, NMUR1, ACAD8, TEX13B, CFC1B, FMC1-LUC7L2, MMGT1, DNM3, GTF2A2,
PRP4K, BUB3, PARD6B, SNAPC5, EBNA1BP2, PTK7, TJAP1, COPS4, DEF8, PIM1, ATF4, RFX6, RPAP3, FKBP1A, KRTAP10-2, TUBG1, EPG5, AKAP4, CEP70, TOR1AIP2, PPIA, H2BC21, CNOT1, KDM5C, UQCR11,
SYF2, PRKACG, SMC4, LYPLA1, SLC39A7, PTMA, FCGR1A, CDCA5, HPR, NUDT4, SOWAHC, AK6, ZCCHC13, GYPB, CHRNE, ADAMTSL5, GPR155, TBL3, PRC1, PRAC1, TINF2, KCNJ3, RBMX2, TM4SF4, ZNF517,
SLC12A7, MRPL41, EBLN1, RIOK2, KRT31, DNAJB6, AP1S2, UBE2I, BACC1, DCTN4, KIF1C, H2AC17, WWC2, INTS4, ELMO2, H2BC5, NELFA, BAK1, DSN1, CENATAC, HSPE1-MOB4, PRMT2, ATAD2, KCNJ12, RBBP5,
GTF2H1, SLC7A5, GAA, GTF2IRD2B, YARS2, PLG, PI4K2A, RAP1B, TDRKH, KCNJ14, LPCAT3, DNAJC17, RSAD1, SMC3, GRN, NHP2, PPP2R3B, MVK, CARM1, EPC1, TRRAP, USP36, RPAIN, EIF3G, ZNF689,
RFT1, PARP11, TBX1, UGT2B15, LRCH2, INO80, RNF19A, PRRC2A, TAF4B, RUVBL1, PNO1, ACTR6, POLA1, PDRG1, IARS1, RHOF, XPO1, TUBGCP5, MBTD1, FIBCD1, ARL14, ZAR1, PPP1R14B, ZBTB2, LYPD5,
YJU2B, IFITM3, ZNF468, DNAJC9, PDXP, THBS3, TRIM72, MKLN1, DUSP22, ERCC2, KRTAP9-6, LIN28A, RTL8C, PCNP
